Organism: Homo sapiens
Source: Enrichr library LINCS L1000 Chem Pert Consensus Sigs
Set type: genes differentially expressed after treatment with a drug or compound
Resource: https://maayanlab.cloud/sigcom-lincs/#/Download

Up-regulated or higher (248):
BMP4, DHRS3, TXNDC9, HACD3, SMAGP, CYCS, CDT1, BCAS1, SPRR3, LMOD1, CCL5, FAM171A1, LRP4, COQ8A, ADAMDEC1, CD9, TPM2, POU4F1, FERMT1, PSMF1, CSRP1, ANXA1, MAPKAPK5, KRT13, PEBP1,
KRT81, GOLT1B, XCL1, ARHGEF10, NTS, TPI1, DKK1, NR3C1, CHI3L1, GZMB, HSPA14, ISG20, CLIC1, MBOAT7, ID4, PGAM1, ALG5, TPGS2, NDUFA3, TBXA2R, TMEM158, MUC5AC, FAM162A, IFIT1, GATM,
PLN, NUTF2, CRIP1, SPRY2, HSPA2, MLLT11, QPCT, NR2F1, KIF18A, RASGRP1, SPINK5, CIT, TIMP1, LGALS1, EIF5A, NKG7, LPAR6, CD48, NELL1, MT1X, CXCL13, MT1F, DENND2D, SYT1, PHLDA1,
MXRA7, TNFRSF11B, ATF3, GCA, GPI, IFI6, CDH2, PLPP3, MYH11, KIF14, MYCL, MZT2A, GGH, HAT1, GINS2, CCNG1, ATOX1, LAMP3, ADD3, GZMA, SATB2, HPRT1, UCHL1, FXYD5, GAD1,
ICA1, MAL, GSTO1, PSCA, TMX4, PXMP2, RGS10, HERC5, PHLPP1, SRC, SPC25, FGFR3, ZNF586, HMGCS2, MT1H, POLR2I, NQO1, SPIB, EPCAM, P2RX5, GNG11, MT1HL1, CCDC86, GALNT6, S100B,
TESC, KCNJ16, PRKCA, HOPX, PNMA1, NME4, PLPP1, TXN, DYNC1I1, FXYD3, ANXA10, XK, WFDC1, CMC2, ADIRF, RPA3, MMP12, CYBA, MX2, TIMM9, DSP, MT1G, SPOCK1, HPGD, CAPNS1,
ALDH3A1, PCOLCE2, CD38, POU2AF1, ISG15, GTPBP8, TAPBP, AKR1B10, CNN1, GNAI1, F5, TP63, PTGES, HLA-DOB, MKNK2, ZNF551, MARCKSL1, TFF3, TGM2, AK4, ABCC4, GZMK, IGFBP6, PFKP, PCP4,
SYNM, MT1M, HLA-DMB, ATP5F1D, KRAS, SLC25A12, PDE8B, TAF7, IL2RG, KCNN4, CD96, PENK, IL7R, R3HDM4, TMEM14A, BAG3, GPX2, CHST2, NTRK2, ACTA2, C1S, RFC2, CHIT1, PITPNC1, CSGALNACT1,
ITM2C, KCNMB1, NPTX1, PLK1, CD2, CD8A, NMI, NEBL, CYP1B1, FHL1, SNAP25, BTG3, CBR3, CCNF, RNFT2, PPP2R2B, CCL19, KLF2, AP3S1, ATF5, FGF2, GALNT12, MYLK, STAP2, LSM2,
CCL21, CSRP2, RELB, CD3D, IFITM1, TFF1, SLC39A4, RFWD3, UBE2C, CYP24A1, OPTN, MELK, MRPS2, TGFA, BLM, BPHL, CLDN10, TCL1A, LBH, COCH, TCIM, MXI1, FGF1

Down-regulated or lower (247):
SERPINB2 PCF11 ACKR3 SNAI2 DSE NID2 SELENOP CRYBG1 KLHL2 SLPI CD40 CHD8 KLK5 RARRES2 MAP4K5 RUNX1 S100A14 THBS2 EPYC VNN1 SRGAP2 SHROOM2 DKK2 PLEKHM1 NYNRIN
AZU1 MCOLN1 LAPTM4B RAD23B OSBPL10 WT1 SCGB2A1 ASPH TMSB15A METTL17 TUG1 C1QB LPCAT1 ADARB1 TNC ANGPT2 DHRS2 CITED2 FLRT2 SCGB2A2 GAS1 MAP3K8 SHTN1 WASL TMPRSS3
LIMCH1 FABP4 ABCD3 CXCL3 DHCR24 WWC2 AZGP1 NOTCH2NLA TENT4A EFNA1 IDH1 SORT1 ADAMTS1 INHBB SPTSSA C3 ARHGAP29 ZNF83 CNOT4 UGT2B17 ALOX15B HACD2 PIP CD36 PHACTR2
LRRC17 TTN CXCL2 CCN5 PRKAR2B HOMER3 FN1 DLD FGF9 MMP10 LIPG HYOU1 CHST1 RUFY3 PLK2 DNAJA3 KDM6A FCGBP NOTCH1 PJA1 GRN RTN2 ENPP1 SLC34A2 PXDN
APOD CADM1 C2 MFAP4 CASP3 ATXN1 NOTCH2 RPS4Y1 GJA1 CILP HIPK1 DAPK1 RXRA CNPY3 MAF FRY PDGFC RPS6KA2 GASK1B COL11A1 PLAAT3 KLHL41 TCAF1 WDR26 SLC39A6
ANGPTL2 PPL EREG WSB1 PEG10 NID1 NAIP CCNL2 VTCN1 HOXB2 AMOTL2 ABAT TCTA KMO AR CTSH OPN3 TLE4 CAMK2N1 CTSG PELI1 KPNA2 KRT18 SC5D DOCK9
C5AR1 SLC25A6 JAG1 TGFBR2 EEF1A2 DNAJB2 GATA2 APOB ACADVL IGLL1 KRT23 EPHA2 S100A9 F13A1 LYST KAZN CDC20 NRCAM C1QA NPY1R ASS1 MYH10 NLGN4X SCGB1D2 COL4A5
SPON2 ARFIP1 MMP11 TLR4 OBSL1 NKTR ACSL1 MS4A3 SIGLEC1 JCHAIN FUS USO1 STAB1 TBC1D16 IRS2 NVL PRTN3 ADGRG6 CREB1 SLC16A6 COLEC12 RBM6 NAV3 HMOX1 CD93
LAMP2 ADAP2 GSTT1 MNDA ZNF638 TNFSF4 MS4A4A ITGAM RNASE1 TCF7L1 JAK1 CD55 SEMA3B SPON1 CHAC1 ELANE CX3CR1 CPVL SIDT2 CXCL1 PRRG1 RCOR1 CLDN7 SMAD1 MYOF
STK38 S100A11 TFRC PIEZO2 NBPF10 SYBU EIF4G3 SPINK2 DOCK4 AREG RAPGEF2 SCGB1A1 HNRNPM RIN2 CLIC5 TNNI2 DDX3X RNF167 CXCL6 PDHX ALDH2 NCF2

Gene set: Zalcitabine
